# Rosuvastatin

Organism: Homo sapiens
Source: Enrichr library LINCS L1000 Chem Pert Consensus Sigs
Set type: genes differentially expressed after treatment with a drug or compound
Resource: https://maayanlab.cloud/sigcom-lincs/#/Download

Up-regulated or higher (245):
ABCC5, ACACA, ACAT2, ACLY, ACYP2, ADGRL2, AGR2, AHNAK, AK4, AKR1B10, AKR1C2, AKR1C3, AKT3, ALCAM, ALDH3A1, ALDOC, ALOX5AP, AMACR, ARHGEF3, ARPP19, ATP2B1, ATP5MC2, ATP5PD, ATP6V1G1, ATXN1,
AUTS2, BAD, C1QTNF3, CAPG, CARMIL1, CD99, CDC42, CDH2, CEACAM6, CETN2, CFD, CKS2, CLEC5A, CLU, COBLL1, COG7, COMMD10, COMP, COQ8A, COX7A1, COX7B, COXFA4, CPA3, CPD, CRIP1,
CRYBG3, CST3, CSTA, CYB5A, CYBB, CYP51A1, DACH1, DAD1, DAZAP2, DBI, DEPTOR, DHCR24, DHCR7, DHRS3, DIO2, DIXDC1, DOCK10, DOK5, DPYSL3, EAPP, EBP, EFNB2, ELOVL6, EMP2, ENC1,
ENO2, EPHA4, EPHX1, ERBB4, ERG28, F13A1, FADS1, FAM171A1, FBN1, FBN2, FBXL7, FCER1A, FCER1G, FCN1, FDFT1, FDPS, FGF13, FLNA, FNBP1L, FOSL2, FRY, GASK1B, GCA, GDE1, GLUL,
GNG11, GPX2, GSTA4, GTF2H5, HAT1, HBB, HMGCR, HMGCS1, HOPX, HOXA10, HS3ST1, HSD17B7, ID4, IDI1, IDS, IL6ST, INSIG1, ITGAE, KCTD12, KDM3A, KRT13, LDLR, LMO4, LRRC37A3, LSM5,
LSS, LYZ, LZTS3, MAGT1, MAMLD1, MAOA, MAP4K4, MAP7, MDFIC, MEIS1, MEIS2, MNDA, MORC4, MRPL33, MSMO1, MSRB2, MYO5C, NCF4, NDNF, NDUFS4, NEDD8, NME4, NPIPB3, NPR3, NQO1,
NR2F2, NR3C1, NRIP3, NRP1, NSDHL, ODAM, PBK, PBX1, PCP4, PCYOX1, PDGFC, PELI2, PGC, PGD, PIR, PLA2G2A, PLEK, PLN, PLOD2, POLE3, PPM1H, PTPRG, QKI, RAB15, RAB32,
RASA4, RASSF2, RDH11, REEP5, RHOB, RHOBTB1, RNF167, ROBO1, RRAS, S100A10, S100A8, SCAMP1, SCD, SCD5, SCNN1A, SEC61G, SELENOT, SFRP4, SH3YL1, SLC12A2, SLC1A4, SLC44A4, SLC7A11, SPP1, SQLE,
SRC, STAR, STXBP6, SULF1, TACSTD2, TBC1D9, TCEAL1, TFF3, TGFBR2, THBS1, THBS4, TKTL1, TLR4, TM7SF2, TMEM100, TMEM14B, TMEM258, TNNT1, TOX3, TPGS2, TRH, TRIM16, TRIM24, TRIM44, TRMT2B,
TSC22D3, TSPAN31, TSPAN5, TYROBP, UBL5, UNC13B, UQCR10, VAMP8, VCAN, WNT5A, YIPF5, YWHAH, ZBTB18, ZEB2, ZNF185, ZNF189, ZNF264, ZNF430, ZNF586, ZNF652

Down-regulated or lower (245):
ABAT, ABHD3, ACADVL, ADGRG2, ADM, ADO, ALB, AMDHD2, ANXA4, APOD, AQP3, ARID5B, ARNT2, ASPN, ASS1, BACH2, BANK1, BEX4, BGN, BLNK, BMP2, BOP1, BST2, C2CD5, C3,
C4BPA, C9, CA2, CBS, CBX6, CCDC68, CCL4, CCN2, CD19, CD40, CD79A, CD81, CDA, CDC20, CDC25B, CEACAM1, CEACAM7, CHAC1, COL6A2, CP, CRABP1, CRISPLD2, CRP, CXCL1, CXCL13,
CXCL14, CXCL2, CXCL8, CXCL9, CYFIP2, CYP26B1, DLD, DNAJC2, EEF1A2, EIF5B, EPS8L2, ERBB2, EXT1, FABP1, FABP5, FABP7, FAM3C, FBLN2, FEZ1, FKBP11, FKBP4, FNDC3A, FOLR1, FOXJ3, FRZB,
FST, FTH1, GABRP, GADD45A, GAL, GBP1, GC, GNAS, GNG12, GOLGA8A, GSDMB, GSPT2, HEPH, HERC5, HIP1R, HMGA1, HSD17B2, HSPA8, HSPH1, IDO1, IER5, IFI27, IFI44, IFI44L, IFIT1,
IFITM1, IFITM2, IGFBP1, IGLL1, IKZF1, IL13RA2, IL15RA, IMPA1, INAVA, INHBA, INHBB, INHBE, IRF7, ISG15, ISYNA1, ITIH5, ITM2C, IVNS1ABP, JCHAIN, KRT14, KRT15, KRT16, KRT17, KRT23, KRT5,
KRT7, LAMC2, LAP3, LBP, LGALS3BP, LGALS4, LTF, LY6E, MAGEA3, MAGEA4, MAGEA6, MAN1C1, MAOB, MCOLN1, MET, METRN, MFAP2, MIA, MT1G, MT1M, MT1X, MTERF3, MX1, MYH10, MZB1,
NAP1L4, NES, NPTX2, NVL, OAS1, OBSL1, ORM1, OXTR, P2RX5, PABPC3, PARP12, PARP8, PAX5, PCNA, PDE9A, PDGFA, PFKM, PLIN2, PLK2, PNMA8A, POLR3G, POSTN, POU2AF1, PPFIBP2, PRDX2,
PRKAR2B, PROM1, PTN, PUM3, PUS7, PXDN, RAB29, RAPGEF2, RBM26, RBM34, RCAN1, RGS5, RHOF, RND3, RPIA, RSAD2, RTN2, RUNX3, SCG5, SCGB1D2, SCGB2A2, SCPEP1, SERBP1, SERPINB5, SERPING1,
SHC1, SIDT2, SLAMF7, SLC25A32, SLC25A6, SLC26A3, SLC29A1, SLC38A1, SLC38A2, SLC38A4, SLCO4A1, SLPI, SNAI2, SNX10, SOX10, SPON2, ST6GAL1, SWAP70, SYNM, TAGLN, TCF4, TCF7L1, TCL1A, TFAP2C, TFRC,
TGFA, TMEM176A, TMEM176B, TMPRSS3, TPD52, TRAP1, TRIM22, TRIP6, TSPAN7, TSPAN8, TUBA4A, UROD, VAMP1, VGF, VNN1, WEE1, WSB1, YBX3, ZIC1, ZNF195
